# BRD-K39829853_-666_A549_24.0_h_10.0_um

Organism: Homo sapiens
Source: Harmonizome dataset LINCS L1000 CMAP Signatures of Differentially Expressed Genes for Small Molecules
Set type: small molecule perturbation
Association: gene-small molecule associations by differential expression of gene following small molecule perturbation
Measurement: gene expression by L1000 assay

Increased expression (97):
- KDM7A (lysine demethylase 7A)
- GREM1 (gremlin 1, DAN family BMP antagonist)
- JUN (Jun proto-oncogene, AP-1 transcription factor subunit)
- HEBP2 (heme binding protein 2)
- PYCR1 (pyrroline-5-carboxylate reductase 1)
- PHGDH (phosphoglycerate dehydrogenase)
- AUTS2 (activator of transcription and developmental regulator AUTS2)
- TRIB3 (tribbles pseudokinase 3)
- MICAL2 (microtubule associated monooxygenase, calponin and LIM domain containing 2)
- INPP1 (inositol polyphosphate-1-phosphatase)
- CARS1 (cysteinyl-tRNA synthetase 1)
- SATB1 (SATB homeobox 1)
- NCAM1 (neural cell adhesion molecule 1)
- PFDN2 (prefoldin subunit 2)
- HLA-B (major histocompatibility complex, class I, B)
- LAPTM5 (lysosomal protein transmembrane 5)
- CRAT (carnitine O-acetyltransferase)
- SARS1 (seryl-tRNA synthetase 1)
- FXYD5 (FXYD domain containing ion transport regulator 5)
- CDKN1C (cyclin dependent kinase inhibitor 1C)
- ABL1 (ABL proto-oncogene 1, non-receptor tyrosine kinase)
- PPP1R15A (protein phosphatase 1 regulatory subunit 15A)
- FIS1 (fission, mitochondrial 1)
- FOSL1 (FOS like 1, AP-1 transcription factor subunit)
- SPARC (secreted protein acidic and cysteine rich)
- COL3A1 (collagen type III alpha 1 chain)
- ZFP36L1 (ZFP36 like 1 zinc finger CCCH-type)
- HLA-DPA1 (major histocompatibility complex, class II, DP alpha 1)
- PLEKHB1 (pleckstrin homology domain containing B1)
- COL1A2 (collagen type I alpha 2 chain)
- EDN3 (endothelin 3)
- COL4A5 (collagen type IV alpha 5 chain)
- MMP7 (matrix metallopeptidase 7)
- NUPR1 (nuclear protein 1, transcriptional regulator)
- SSR4 (signal sequence receptor subunit 4)
- CHAC1 (ChaC glutathione specific gamma-glutamylcyclotransferase 1)
- CLCA4 (chloride channel accessory 4)
- GADD45B (growth arrest and DNA damage inducible beta)
- TFF3 (trefoil factor 3)
- CEBPG (CCAAT enhancer binding protein gamma)
- CCN1 (cellular communication network factor 1)
- GRB10 (growth factor receptor bound protein 10)
- DUSP5 (dual specificity phosphatase 5)
- WSB1 (WD repeat and SOCS box containing 1)
- COL6A2 (collagen type VI alpha 2 chain)
- SNHG32 (small nucleolar RNA host gene 32)
- HSPA6 (heat shock protein family A (Hsp70) member 6)
- ABAT (4-aminobutyrate aminotransferase)
- RGS1 (regulator of G protein signaling 1)
- CRISP3 (cysteine rich secretory protein 3)
- GFPT2 (glutamine--fructose-6-phosphate transaminase 2)
- LAMP1 (lysosome associated membrane protein 1)
- HOMER3 (homer scaffold protein 3)
- HERPUD1 (homocysteine inducible ER protein with ubiquitin like domain 1)
- DHRS2 (dehydrogenase/reductase 2)
- NR4A3 (nuclear receptor subfamily 4 group A member 3)
- CXCL8 (C-X-C motif chemokine ligand 8)
- TSC22D3 (TSC22 domain family member 3)
- ERGIC3 (ERGIC and golgi 3)
- PRTN3 (proteinase 3)
- PTX3 (pentraxin 3)
- POLR2I (RNA polymerase II subunit I)
- AKAP8L (A-kinase anchoring protein 8 like)
- ANXA3 (annexin A3)
- CEACAM7 (CEA cell adhesion molecule 7)
- CASP10 (caspase 10)
- FN1 (fibronectin 1)
- ATF3 (activating transcription factor 3)
- RGS2 (regulator of G protein signaling 2)
- HBEGF (heparin binding EGF like growth factor)
- POSTN (periostin)
- ASNS (asparagine synthetase (glutamine-hydrolyzing))
- DDX10 (DEAD-box helicase 10)
- AQP1 (aquaporin 1 (Colton blood group))
- ARHGEF2 (Rho/Rac guanine nucleotide exchange factor 2)
- SRGN (serglycin)
- PCP4 (Purkinje cell protein 4)
- ITM2C (integral membrane protein 2C)
- TIMP3 (TIMP metallopeptidase inhibitor 3)
- 1060P11.3
- PSAT1 (phosphoserine aminotransferase 1)
- VEGFA (vascular endothelial growth factor A)
- P4HTM (prolyl 4-hydroxylase, transmembrane)
- ACAA1 (acetyl-CoA acyltransferase 1)
- SLC7A11 (solute carrier family 7 member 11)
- INHBA (inhibin subunit beta A)
- SERPINE1 (serpin family E member 1)
- SCG5 (secretogranin V)
- SOX9 (SRY-box transcription factor 9)
- LARP6 (La ribonucleoprotein 6, translational regulator)
- IGHM (immunoglobulin heavy constant mu)
- DNAJB1 (DnaJ heat shock protein family (Hsp40) member B1)
- FHL2 (four and a half LIM domains 2)
- KDM5A (lysine demethylase 5A)
- RCAN1 (regulator of calcineurin 1)
- S100P (S100 calcium binding protein P)
- RNF114 (ring finger protein 114)

Decreased expression (129):
- ABCC3 (ATP binding cassette subfamily C member 3)
- AK4 (adenylate kinase 4)
- ALCAM (activated leukocyte cell adhesion molecule)
- AQP3 (aquaporin 3 (Gill blood group))
- ASPM (assembly factor for spindle microtubules)
- C7 (complement C7)
- CCDC47 (coiled-coil domain containing 47)
- CCNA2 (cyclin A2)
- CCND3 (cyclin D3)
- CDK4 (cyclin dependent kinase 4)
- CEP15 (centrosomal protein 15)
- CHN1 (chimerin 1)
- CITED2 (Cbp/p300 interacting transactivator with ED-rich tail 2)
- COL4A3 (collagen type IV alpha 3 chain)
- CRYZ (crystallin zeta)
- CXCL14 (C-X-C motif chemokine ligand 14)
- CYB5A (cytochrome b5 type A)
- CYP1B1 (cytochrome P450 family 1 subfamily B member 1)
- DCK (deoxycytidine kinase)
- DCUN1D1 (defective in cullin neddylation 1 domain containing 1)
- DDX17 (DEAD-box helicase 17)
- DEPTOR (DEP domain containing MTOR interacting protein)
- DHCR24 (24-dehydrocholesterol reductase)
- DLGAP5 (DLG associated protein 5)
- DPYSL2 (dihydropyrimidinase like 2)
- DSCC1 (DNA replication and sister chromatid cohesion 1)
- ECT2 (epithelial cell transforming 2)
- EMP2 (epithelial membrane protein 2)
- EPHA3 (EPH receptor A3)
- EXT1 (exostosin glycosyltransferase 1)
- FEN1 (flap structure-specific endonuclease 1)
- GAS2L1 (growth arrest specific 2 like 1)
- GJA1 (gap junction protein alpha 1)
- GNG11 (G protein subunit gamma 11)
- GNPTAB (N-acetylglucosamine-1-phosphate transferase subunits alpha and beta)
- GPX2 (glutathione peroxidase 2)
- GPX3 (glutathione peroxidase 3)
- GULP1 (GULP PTB domain containing engulfment adaptor 1)
- H2AC6 (H2A clustered histone 6)
- H2BC5 (H2B clustered histone 5)
- HDAC9 (histone deacetylase 9)
- HOXC10 (homeobox C10)
- HOXC6 (homeobox C6)
- HPGD (15-hydroxyprostaglandin dehydrogenase)
- HSPA1A (heat shock protein family A (Hsp70) member 1A)
- HSPA8 (heat shock protein family A (Hsp70) member 8)
- IGF1R (insulin like growth factor 1 receptor)
- IMPA2 (inositol monophosphatase 2)
- ITGB1BP1 (integrin subunit beta 1 binding protein 1)
- JPT1 (Jupiter microtubule associated homolog 1)
- KIF20A (kinesin family member 20A)
- KIF2C (kinesin family member 2C)
- KPNA2 (karyopherin subunit alpha 2)
- KRT14 (keratin 14)
- KYNU (kynureninase)
- LAPTM4B (lysosomal protein transmembrane 4 beta)
- LGR4 (leucine rich repeat containing G protein-coupled receptor 4)
- LHFPL6 (LHFPL tetraspan subfamily member 6)
- LOC100505650
- MAN1A1 (mannosidase alpha class 1A member 1)
- MATN2 (matrilin 2)
- MID1 (midline 1)
- MMD (monocyte to macrophage differentiation associated)
- MYO1B (myosin IB)
- NDC80 (NDC80 kinetochore complex component)
- NDRG1 (N-myc downstream regulated 1)
- NEFH (neurofilament heavy chain)
- NEMP1 (nuclear envelope integral membrane protein 1)
- NETO2 (neuropilin and tolloid like 2)
- NPY (neuropeptide Y)
- NR2F1 (nuclear receptor subfamily 2 group F member 1)
- NR2F2 (nuclear receptor subfamily 2 group F member 2)
- NTS (neurotensin)
- NUP107 (nucleoporin 107)
- NUP62 (nucleoporin 62)
- NUP85 (nucleoporin 85)
- OLFM1 (olfactomedin 1)
- OPN3 (opsin 3)
- ORC6 (origin recognition complex subunit 6)
- OSBPL3 (oxysterol binding protein like 3)
- PBK (PDZ binding kinase)
- PCDH7 (protocadherin 7)
- PEG10 (paternally expressed 10)
- PIR (pirin)
- PKM (pyruvate kinase M1/2)
- PLS3 (plastin 3)
- POLE2 (DNA polymerase epsilon 2, accessory subunit)
- PRPF4 (pre-mRNA splicing tri-snRNP complex factor PRPF4)
- PRPS2 (phosphoribosyl pyrophosphate synthetase 2)
- RAB40B (RAB40B, member RAS oncogene family)
- RAD54B (RAD54 homolog B)
- RARRES2 (retinoic acid receptor responder 2)
- RNF167 (ring finger protein 167)
- RPP25 (ribonuclease P/MRP subunit p25)
- RRM2 (ribonucleotide reductase regulatory subunit M2)
- RRP1B (ribosomal RNA processing 1B)
- SCD (stearoyl-CoA desaturase)
- SEH1L (SEH1 like nucleoporin)
- SFN (stratifin)
- SFRP4 (secreted frizzled related protein 4)
- SHCBP1 (SHC binding and spindle associated 1)
- SLC39A6 (solute carrier family 39 member 6)
- SMAD6 (SMAD family member 6)
- SMS (spermine synthase)
- SPR (sepiapterin reductase)
- STS (steroid sulfatase)
- STX1A (syntaxin 1A)
- SUMO2 (small ubiquitin like modifier 2)
- SYBU (syntabulin)
- TBC1D9 (TBC1 domain family member 9)
- TFRC (transferrin receptor)
- TM4SF1 (transmembrane 4 L six family member 1)
- TMEM14A (transmembrane protein 14A)
- TMEM165 (transmembrane protein 165)
- TMEM70 (transmembrane protein 70)
- TMPO (thymopoietin)
- TMT1A (thiol methyltransferase 1A)
- TMX1 (thioredoxin related transmembrane protein 1)
- TOP2A (DNA topoisomerase II alpha)
- TSFM (Ts translation elongation factor, mitochondrial)
- TUBB (tubulin beta class I)
- TUBB6 (tubulin beta 6 class V)
- TXNDC9 (thioredoxin domain containing 9)
- USP1 (ubiquitin specific peptidase 1)
- VRK1 (VRK serine/threonine kinase 1)
- VTCN1 (V-set domain containing T cell activation inhibitor 1)
- VWA5A (von Willebrand factor A domain containing 5A)
- XPO1 (exportin 1)
- YWHAZ (tyrosine 3-monooxygenase/tryptophan 5-monooxygenase activation protein zeta)
